Gene list: CPC009 VCAP 6H-salmeterol-10.0
Species: Homo sapiens
Database: Enrichr library LINCS L1000 Chem Pert
Set type: genes differentially expressed after treatment with a drug or compound
Resource: https://clue.io/

Up-regulated or higher (130):
AAGAB, AAK1, ACSBG1, ACTL7B, ACTL8, ADAM28, ADH5, AMDHD2, ANGPT2, APBB2, APOE, ARFIP1, ARHGAP28, ARHGDIA, ARID5B, ASMT, ATF7IP, ATP11B, ATP2B2, AURKA, BAG4, BAIAP2, BATF, BBX, BCAP29,
BLOC1S1, BTG3, BTN2A2, C1QA, C1QB, C2, C5, C6orf47, CA12, CAPRIN1, CASP10, CAV1, CCR1, CD4, CD6, CD84, CDC45, CDK10, CDK5, CDK5R1, CEP57, CLEC16A, CLPX, COPE, CORIN,
CPS1, CREM, CSTF2T, CXCR4, CYLD, CYP3A43, DAP, DDIT4, DNAJB4, DNAJC4, DSG2, ECEL1, EN2, EPB41L2, EZH1, FAM168B, FMO5, FRMD8, FUBP1, GABBR1, GHRHR, GK2, GLI2, GOLGA2, GPR161,
GRK4, GYPA, H4C4, HAVCR1, HESX1, HEXA, HSPH1, IFNA2, IGHM, IL6ST, IPO9, IQGAP1, ITFG2, ITPR1, JPT2, KANSL2, KLHL21, LAMP5, LOXL1, MBOAT7, MNAT1, NABP1, NAXD, NCK2, NIBAN1,
NOTCH1, NUBP2, PAK6, PIGH, PPARG, PROS1, PSMD9, PTK2B, REG1CP, REX1BD, RRN3, S100A13, SLC25A14, SORBS3, SRCAP, STMN1, TMEM258, TRAPPC6A, USP14, UTP25, VAT1, VAV3, WASHC4, ZNF586, ZSCAN5A,
ZSWIM1, ZWILCH, ZWINT, ZXDB, ZXDC

Down-regulated or lower (71):
MVB12B, DDR2, KRTAP2-4, ECPAS, PLEKHH3, HSPA13, IKBKB, CRELD2, ACOX1, CRISP3, APBB2, AKR1C1, NR5A2, RINT1, KCNK7, KIF18B, CEMP1, LHX1, RPL39L, EPS8L2, FBP2, RRP8, TRAPPC13, KYAT3, REEP5,
NOP14-AS1, NR4A2, ASF1B, JAG1, CACNA1H, ZNF83, RBM6, AXIN1, TCF12, CACNA1G, CLDND1, KIAA0319L, MLN, NPAS2, CHRNA3, APOOL, AKT1, SKIC2, SHB, HLA-DRA, MTERF3, ADM, ARIH1, PRKACA, ZNF821,
GUSBP11, CDKN2D, TAF6, KCNA10, LCN2, CRK, GATA1, FTSJ1, CAD, NPR2, FGFR3, CLK4, GM2A, IFRD1, SNHG20, TMEM38B, TMEM230, P3H2, PSMG1, SMNDC1, CD164
